# ESYT2

Organism: Homo sapiens
Source: Harmonizome dataset CM4AI KOLF21J CRISPRi Gene Perturbation Atlas
Set type: gene perturbation
Association: gene-gene perturbation associations by differential expression of gene A following perturbation of gene B
Measurement: gene expression by RNA-seq

extended synaptotagmin-like protein 2.  (NCBI Entrez Gene Database, 57488)

Increased expression (194):
HMGCLL1, MUC5B, KCNJ1, PPTC7, TUBB1, ASPA, HCRTR2, C11orf87, PTGFR, UCP3, SLC25A41, SACK1A, OR52H1, FBXL8, NPPC, IZUMO3, OR51A7, PRELP, DCAF4L1, DRP2, ARRDC5, KCNE4, MPP4, LOC105378220, HIC1,
ATAD3A, PCDHGA11, MAST2, PRSS21, SOST, SPACA1, JCHAIN, CRH, F2, MEIKIN, MAGED4, FOXJ1, LBX2, DIO3, ACOT12, MEIG1, EXOC1L, MCHR1, AVPR1A, CLDN14, PNLIPRP3, ACER1, PDC, PDF, RSPH4A,
GBP3, CCN3, STRIT1, FAM240A, CIMAP1B, C17orf113, ELOA2, VXN, TBXT, TBC1D7-LOC100130357, OR52E4, REP15, HNF1B, IRF7, MAGEB3, ACTL10, IL12RB1, LITAFD, SLC22A10, NTRK2, PIGZ, IRF5, ZBTB16, PNPLA1, LRRC72,
MS4A13, MYOC, OR2L2, MYH13, GOLGA6L4, GAST, GPR75, CFAP47, SOWAHA, CHRNA6, CCL27, FNDC1, ANKRD55, PCDHGB4, ZNF366, ERVV-1, TIGIT, SPEF1, GPR62, HS3ST6, PRTN3, F13B, NR5A1, GSTA1, CST1,
TEX19, SCNN1B, C7orf33, CCL15, LMOD3, TBXA2R, RANBP3L, IL36R, UTS2R, CYP4F22, KLHL41, CXCR4, GRK1, GPR12, OR9Q1, DUOXA1, TRPM2, RTN4RL1, MAGEC3, GTF2A1L, ABI3, KCNH3, ZBBX, CEACAM20, ARGFX,
XCR1, PATE4, CEND1, TAS2R46, ITGAM, ICAM5, IL26, MANEA, KCNC2, RPAP2, COL11A2, NCR3, PRSS57, ZDHHC3, TSPAN8, DNAJC22, C9orf50, C9orf57, DDX4, PPP1R27, APOL6, TMEM132D, NUAK2, TRHR, LYST,
CA1, PARP3, CREG2, MLIP, CCDC68, FBXO36, GUCY2D, PIEZO1, PRKG1, MMP23B, AXL, TMEM214, TMEM167A, SLC25A38, SELENOK, ASAH1, SAMD5, HK1, SERPINF1, RPS6KC1, C2orf68, RBM22, PLEKHB1, ENO4, ADPGK,
CPLANE1, HERC4, TOP1MT, MAPDA, SPATA16, NDUFB7, ZNF878, NR2C1, APP, BRCC3, POLG2, ADHFE1, MSANTD3, TMC6, ALG14, HCN2, MINDY1, SLC30A8, PTPRU

Decreased expression (103):
- TMEM238L (transmembrane protein 238 like)
- HCRTR1 (hypocretin receptor 1)
- FN3KRP (fructosamine 3 kinase related protein)
- GFAP (glial fibrillary acidic protein)
- SULT1A3 (sulfotransferase family 1A member 3)
- AKR1C1 (aldo-keto reductase family 1 member C1)
- ASPG (asparaginase)
- SUSD2 (sushi domain containing 2)
- ARSI (arylsulfatase family member I)
- TDRD1 (tudor domain containing 1)
- IFI6 (interferon alpha inducible protein 6)
- TRPC5OS (TRPC5 opposite strand)
- CAPS (calcyphosine)
- SPHK1 (sphingosine kinase 1)
- FAM110D (family with sequence similarity 110 member D)
- FAM161B (FAM161 centrosomal protein B)
- CELF6 (CUGBP Elav-like family member 6)
- PROKR1 (prokineticin receptor 1)
- NPAP1 (nuclear pore associated protein 1)
- DEPP1 (DEPP autophagy regulator 1)
- SPATS1 (spermatogenesis associated serine rich 1)
- UNC93A (unc-93 homolog A)
- CXCL13 (C-X-C motif chemokine ligand 13)
- SPIB (Spi-B transcription factor)
- VDAC3 (voltage dependent anion channel 3)
- SRGAP2 (SLIT-ROBO Rho GTPase activating protein 2)
- ARHGAP15 (Rho GTPase activating protein 15)
- MPPED1 (metallophosphoesterase domain containing 1)
- SUMO4 (small ubiquitin like modifier 4)
- SLC22A25 (solute carrier family 22 member 25)
- THSD8 (thrombospondin type 1 domain containing 8)
- PCDHB12 (protocadherin beta 12)
- TAS2R31 (taste 2 receptor member 31)
- SRL (sarcalumenin)
- OSBPL11 (oxysterol binding protein like 11)
- EBI3 (Epstein-Barr virus induced 3)
- RALB (RAS like proto-oncogene B)
- CD8B (CD8 subunit beta)
- POTEJ (POTE ankyrin domain family member J)
- TMEM150B (transmembrane protein 150B)
- PLA2G4B (phospholipase A2 group IVB)
- KCNC1 (potassium voltage-gated channel subfamily C member 1)
- SERINC4 (serine incorporator 4)
- PAG1 (phosphoprotein membrane anchor with glycosphingolipid microdomains 1)
- TEX11 (testis expressed 11)
- PLD6 (phospholipase D family member 6)
- LDLRAD2 (low density lipoprotein receptor class A domain containing 2)
- SPDYE2B (speedy/RINGO cell cycle regulator family member E2B)
- RBM24 (RNA binding motif protein 24)
- MZB1 (marginal zone B and B1 cell specific protein)
- STRADB (STE20 related adaptor beta)
- GREM2 (gremlin 2, DAN family BMP antagonist)
- SAMD10 (sterile alpha motif domain containing 10)
- SP140L (SP140 like nuclear body protein)
- SCNN1D (sodium channel epithelial 1 subunit delta)
- ABCC2 (ATP binding cassette subfamily C member 2)
- LNX2 (ligand of numb-protein X 2)
- SFXN1 (sideroflexin 1)
- FBXL3 (F-box and leucine rich repeat protein 3)
- ADIPOR1 (adiponectin receptor 1)
- GLIS3 (GLIS family zinc finger 3)
- CDC45 (cell division cycle 45)
- ALS2 (alsin Rho guanine nucleotide exchange factor ALS2)
- NIBAN1 (niban apoptosis regulator 1)
- PLXDC1 (plexin domain containing 1)
- C1QTNF3 (C1q and TNF related 3)
- GMEB2 (glucocorticoid modulatory element binding protein 2)
- ARL16 (ARF like GTPase 16)
- TEPSIN (TEPSIN adaptor related protein complex 4 accessory protein)
- KLHL27 (kelch like family member 27)
- ERF (ETS2 repressor factor)
- PEX5 (peroxisomal biogenesis factor 5)
- TP53RK (TP53 regulating kinase)
- TTC39B (tetratricopeptide repeat domain 39B)
- SSBP4 (single stranded DNA binding protein 4)
- C11orf24 (chromosome 11 open reading frame 24)
- SRSF1 (serine and arginine rich splicing factor 1)
- EXOC3L2 (exocyst complex component 3 like 2)
- TPCN2 (two pore segment channel 2)
- INPPL1 (inositol polyphosphate phosphatase like 1)
- BRIX1 (biogenesis of ribosomes BRX1)
- TMEM98 (transmembrane protein 98)
- RAD17 (RAD17 checkpoint clamp loader component)
- ZNF417 (zinc finger protein 417)
- MRPS26 (mitochondrial ribosomal protein S26)
- NDRG2 (NDRG family member 2)
- CCDC3 (coiled-coil domain containing 3)
- ERC2 (ELKS/RAB6-interacting/CAST family member 2)
- SESN1 (sestrin 1)
- REEP4 (receptor accessory protein 4)
- NRP1 (neuropilin 1)
- PRPF31 (pre-mRNA processing factor 31)
- SPTY2D1 (SPT2 chromatin protein domain containing 1)
- BABAM2 (BRISC and BRCA1 A complex member 2)
- CHP2 (calcineurin like EF-hand protein 2)
- TMEM81 (transmembrane protein 81)
- PRR13 (proline rich 13)
- PRPSAP2 (phosphoribosyl pyrophosphate synthetase associated protein 2)
- PIK3R3 (phosphoinositide-3-kinase regulatory subunit 3)
- ESYT2 (extended synaptotagmin 2)
- CCDC12 (coiled-coil domain containing 12)
- TMEM269 (transmembrane protein 269)
- CHD9 (chromodomain helicase DNA binding protein 9)
